# BRD-K10010115_-666_MCF7_6.0_h_10.0_um

Organism: Homo sapiens
Source: Harmonizome dataset LINCS L1000 CMAP Signatures of Differentially Expressed Genes for Small Molecules
Set type: small molecule perturbation
Association: gene-small molecule associations by differential expression of gene following small molecule perturbation
Measurement: gene expression by L1000 assay

Increased expression (32):
1060P11.3, ADGRE5, ADIRF, ANXA4, ARL4C, CAMK2N1, CCN2, CKB, DNTT, EDNRA, EGLN3, EPAS1, F2RL1, FHL1, GNG11, IKZF1, KCNMA1, LCK, LEF1, LGALS1, LGALS4, MMD, NLRP2, OLFM4, PLA2G2A,
PLAU, SCNN1A, SORL1, STON1, TRIM2, TXNIP, UGT2B17

Decreased expression (7):
CKAP4, CTR9, DDX3Y, GTPBP8, MRPS30, RRM1, SPRR3
